Organism: Homo sapiens
Source: ChEA3 benchmark signatures
Content: genes that go down after a single transcription factor is knocked out, knocked down or overexpressed (GEO study)

Genes (298):
CLOCK, VAV1, RARRES2, CENPV, RASAL3, CD9, RNASE6, PPIB, ZSCAN25, CDCP1, TNF, SLC25A19, NDRG4, KLHL28, RRAGD, LARGE1, MAF1, KDM5B, BTN3A3, PLOD1, ODAD3, TESC, PLCG1, ERMP1, TMEM120A,
INSIG2, PGM3, ENO2, SERINC2, HSP90B1, GOLPH3L, UCHL1, GLG1, OSGEPL1, LTB, SPCS1, STARD3NL, LAX1, GGH, MAL, COCH, SYPL1, SIT1, LMAN2L, TYROBP, IGF2R, ADGRE5, GRAP, TYW1, PLOD3,
MTA3, PNKP, ATP4A, UNC13C, C4BPB, PCGF5, CD82, GRB2, DDIT4, EGR1, CAMP, CRLF3, TMEM51, IGLL1, SGO1, HNRNPA3, TMOD1, IQSEC1, GPCPD1, CLK3, SPECC1, ANKRD37, CRTAP, POU2AF1, BTD,
CDK5, ZNF792, C1GALT1, SNORD46, ALDH2, SFXN2, RAB30, IL32, SSH1, LNPK, GFPT1, HSD17B7P2, TMEM214, TMED7, NUP210, GFM2, LRRC8B, TNFRSF10B, MLST8, MACC1, CCL17, SDC1, CNTNAP1, TMED9, PLEKHA1,
INSIG1, CCDC134, LGMN, VGLL4, CD38, CD320, ZNF296, BTN3A2, SELENOM, INHBE, HLA-F, KIF26B, LTA, ADM, MYO1B, XYLT2, NOP10, PALS1, NFRKB, CHMP5, UBA5, RLF, ORC2, FNDC3B, S100A9,
HILPDA, TRANK1, ZNF91, DNM2, HMCES, COPG1, ZNF395, PIM1, VPS37D, EEF1AKMT1, ACP2, PHTF1, JTB, PRRC1, ING1, MRPL47, CDH15, GPT2, PIM2, BCL11A, VPREB3, DONSON, PUSL1, SNX8, ZBTB39,
KAT2B, SGK1, SCIMP, TMEM131L, ABHD3, EGR3, ANKZF1, RIMS3, PTP4A3, BET1, CARD8, CCM2, DNAJB11, MYLIP, SCARB2, HELLS, PFKFB3, ZDHHC21, WNT10A, RHPN2, IRF8, KCND2, ETS1, PPP1R16B, AASDH,
FBXO10, MRPL37, SLC16A3, CCR10, POMGNT1, LDLR, NAA80, RGCC, RNF103, RAB20, IRAK2, ZNF439, DGCR6, SLC4A7, IBTK, ST6GALNAC4, ANG, RLN1, HSPA5, HPCAL1, CD69, TMED2, COL5A1, NKG7, SNX27,
STC2, ITGB5, ITGA4, DIPK1A, HMGCS1, ZNF740, DUSP1, PCYOX1, RABAC1, CREB3L2, TSPAN9, ST6GAL1, CD300A, CALR, ZNF451, HSPA4L, SERPINH1, P4HB, TCL1A, FCER2, SEMA4A, NCF1C, DEXI, ARID5B, RUNDC1,
LANCL1, RPN1, ZNF106, CD27, MANF, PTPRE, DLL1, ABHD6, TXNDC11, TMEM45A, RFC3, DCAF16, IL17RB, CSRNP1, RTTN, PLPP5, P4HA2, MEI1, UNC93B1, SNORD13, LAT2, SCAMP5, GALR2, TMC6, NCOA3,
MORC3, SYNE2, ST3GAL2, TCF12, UBALD2, LY96, MRPL10, LUZP1, FICD, KDM3A, ARHGEF39, PLEKHH3, TUBA4A, NUCKS1, KDELR2, NEU1, WFS1, PDS5B, CXCR4, SLC25A4, DPYD, FBXO33, ACOX1, FOS, SLC2A1,
CNR1, SLAMF6, TIMM17B, KCNN3, CXCR3, SEMA7A, PGRMC2, RRBP1, CALU, MBTPS2, POFUT4, PEX11A, GZMH, GAS2, TMEM205, INKA1, DNAJC3, CDCA7L, SNORA12, ERO1A, ZNF654, SEL1L3, GPER1

Experiment: TCF12 KD HUMAN GSE50588 CREEDSID GENE 2789 DOWN
